# Pepstatin A

Organism: Homo sapiens
Source: Harmonizome dataset DeepCoverMOA Drug Mechanisms of Action
Set type: drug perturbation
Association: gene-small molecule associations by differential expression of gene following small molecule perturbation
Measurement: protein expression by mass spectrometry

High expression (100):
KMT2B GREB1 CUX2 TRIM29 PRR3 GAS2L1 UCK1 DNAAF9 HMGB2 CTNND2 LRRC28 OLFM2 ANKRD39 ZBTB38 LTN1 HNF4A ARPP19 ATP6V1F CDV3 HEXIM2 UBE2D3 RPL15 REEP5 STX1A MOCOS
HNRNPA1 KIAA1958 TTN RPL37 RPL7A PAH ELOB LCOR H1-4 RNF115 ARHGDIB BLOC1S2 IGFBP6 ALPK3 ECHDC3 DDN RPL26L1 SLC25A39 ZNF580 EIF4E2 PRPS1 TMBIM6 CUTA TIMM10 XIRP2
MAPRE1 CHRD RPL7 NUCLEOLIN CCDC170 POLR3K GRAMD1A KCTD21 GCH1 SSB ZFP90 GUK1 RPL13 SLC4A3 CMSS1 SP100 GNG5 FSIP2 GLI2 FAM89A TMEM11 LYRM7 UBL5 NDUFAB1 PABPC1
APOBEC3B RNF138 LATS2 IRX4 JPT1 CAV1 BPTF EYS VAPA CWC27 NUTF2 RPS6 SSU72 SLC30A6 RAB14 CDX2 N4BP2L2 KCTD6 MYO15A CD63 MRPS24 COA6 CCT4 MRPL46 EWSR1

Low expression (99):
DHRS2 DENND3 UNC80 DNAH14 CCAR2 PTTG1IP IRF7 BAIAP3 ATP6V0A1 DTWD2 NCKAP5L FBXO33 PCSK5 PXMP4 APOBEC3G COL2A1 CNTLN OTC POMT2 ARHGEF4 HOXA7 PEG10 ORMDL1 CLTA MEGF8
TMEM38B ANGPTL4 MYO1G AGPAT4 SOX12 ZC3H10 WIPI2 NT5C3B ENPP5 SLC35A3 FGFR1OP2 PIK3CD COL11A1 NPHP1 PLGRKT PYGM DNAJC30 SZT2 SLC39A3 NRXN3 RMDN2 CKM MYH7B PKHD1 CLU
COQ2 HACD1 HERPUD1 H1-0 SPTB NIPA2 PDP2 PLCD1 ABLIM2 EMP3 GPR179 VGF CCN2 PLXNB1 TC2N SH3BGRL2 CRIP2 EIF4EBP2 SERPINI1 SEMA3B CYP4V2 PRXL2A ZDHHC6 TINAGL1 CELSR1
MAP1LC3B2 C1QTNF3 AKR1C3 TMED9 SMC1B JOSD1 NOVA1 TRAM2 SAP30L DNAL4 POC1B SEC61B RRAGC TMTC2 OS9 GAB1 GALNT18 SLC45A1 MAP2 LRP4 HS6ST1 FAM171A1 COL14A1 ARID5B

Link: https://pubchem.ncbi.nlm.nih.gov/compound/5478883
